Organism: Homo sapiens
Source: Harmonizome dataset LINCS L1000 CMAP Signatures of Differentially Expressed Genes for Small Molecules
Set type: small molecule perturbation
Association: gene-small molecule associations by differential expression of gene following small molecule perturbation
Measurement: gene expression by L1000 assay

Increased expression (106):
- 1060P11.3
- ADAM28 (ADAM metallopeptidase domain 28)
- ALOX5AP (arachidonate 5-lipoxygenase activating protein)
- ATP1B1 (ATPase Na+/K+ transporting subunit beta 1)
- AUTS2 (activator of transcription and developmental regulator AUTS2)
- CCL2 (C-C motif chemokine ligand 2)
- CCL8 (C-C motif chemokine ligand 8)
- CCND3 (cyclin D3)
- CD40 (CD40 molecule)
- CD47 (CD47 molecule)
- CD55 (CD55 molecule (Cromer blood group))
- CDC50B (cell division cycle 50 P4-ATPase accessory subunit B)
- CDKN2A (cyclin dependent kinase inhibitor 2A)
- CEMIP (cell migration inducing hyaluronidase 1)
- CHAC1 (ChaC glutathione specific gamma-glutamylcyclotransferase 1)
- CHI3L1 (chitinase 3 like 1)
- CHI3L2 (chitinase 3 like 2)
- CLEC5A (C-type lectin domain containing 5A)
- CLIC4 (CLIC family member 4)
- CLIC5 (CLIC family member 5)
- COL11A1 (collagen type XI alpha 1 chain)
- COL16A1 (collagen type XVI alpha 1 chain)
- COMP (cartilage oligomeric matrix protein)
- CREM (cAMP responsive element modulator)
- CST6 (cystatin E/M)
- CTSE (cathepsin E)
- CXCL10 (C-X-C motif chemokine ligand 10)
- CXCL5 (C-X-C motif chemokine ligand 5)
- CXCL8 (C-X-C motif chemokine ligand 8)
- CYB5R2 (cytochrome b5 reductase 2)
- CYTIP (cytohesin 1 interacting protein)
- DCN (decorin)
- DDIT4 (DNA damage inducible transcript 4)
- DSE (dermatan sulfate epimerase)
- DUSP4 (dual specificity phosphatase 4)
- EDNRA (endothelin receptor type A)
- EGR3 (early growth response 3)
- EPYC (epiphycan)
- FAS (Fas cell surface death receptor)
- FCGR2A (Fc gamma receptor IIa)
- FXYD5 (FXYD domain containing ion transport regulator 5)
- GJA1 (gap junction protein alpha 1)
- GPR88 (G protein-coupled receptor 88)
- GRB10 (growth factor receptor bound protein 10)
- HMOX1 (heme oxygenase 1)
- ICAM1 (intercellular adhesion molecule 1)
- IGFBP3 (insulin like growth factor binding protein 3)
- IL1R2 (interleukin 1 receptor type 2)
- IL32 (interleukin 32)
- INHBA (inhibin subunit beta A)
- ISG20 (interferon stimulated exonuclease gene 20)
- ITM2A (integral membrane protein 2A)
- KLF6 (KLF transcription factor 6)
- LGALS8 (galectin 8)
- LRP10 (LDL receptor related protein 10)
- LUM (lumican)
- MAN1A1 (mannosidase alpha class 1A member 1)
- MAP3K5 (mitogen-activated protein kinase kinase kinase 5)
- MAP7 (microtubule associated protein 7)
- MAPKAPK2 (MAPK activated protein kinase 2)
- MFAP2 (microfibril associated protein 2)
- MMP1 (matrix metallopeptidase 1)
- MREG (melanoregulin)
- MTSS1 (MTSS I-BAR domain containing 1)
- MYO10 (myosin X)
- MYO6 (myosin VI)
- NEDD9 (neural precursor cell expressed, developmentally down-regulated 9)
- NFE2L2 (NFE2 like bZIP transcription factor 2)
- NR4A2 (nuclear receptor subfamily 4 group A member 2)
- P2RY14 (purinergic receptor P2Y14)
- PIM1 (Pim-1 proto-oncogene, serine/threonine kinase)
- PLAGL1 (PLAG1 like zinc finger 1)
- PLIN2 (perilipin 2)
- PON3 (paraoxonase 3)
- PPP2R5A (protein phosphatase 2 regulatory subunit B'alpha)
- PRSS23 (serine protease 23)
- RAB31 (RAB31, member RAS oncogene family)
- RBMS1 (RNA binding motif single stranded interacting protein 1)
- RBP1 (retinol binding protein 1)
- RELB (RELB proto-oncogene, NF-kB subunit)
- RFTN1 (raftlin, lipid raft linker 1)
- RGS2 (regulator of G protein signaling 2)
- RND3 (Rho family GTPase 3)
- ROBO1 (roundabout guidance receptor 1)
- SCG5 (secretogranin V)
- SCGB2A1 (secretoglobin family 2A member 1)
- SCRG1 (stimulator of chondrogenesis 1)
- SLC30A1 (solute carrier family 30 member 1)
- SLC39A14 (solute carrier family 39 member 14)
- SLPI (secretory leukocyte peptidase inhibitor)
- SOD2 (superoxide dismutase 2)
- SULF1 (sulfatase 1)
- TCF4 (transcription factor 4)
- TCIM (transcriptional and immune response regulator)
- TENT5A (terminal nucleotidyltransferase 5A)
- TFF1 (trefoil factor 1)
- TNFAIP3 (TNF alpha induced protein 3)
- TNFRSF11B (TNF receptor superfamily member 11b)
- TNFRSF12A (TNF receptor superfamily member 12A)
- TNFRSF21 (TNF receptor superfamily member 21)
- TOMM34 (translocase of outer mitochondrial membrane 34)
- TPD52L1 (TPD52 like 1)
- VCAM1 (vascular cell adhesion molecule 1)
- VEGFA (vascular endothelial growth factor A)
- WT1 (WT1 transcription factor)
- ZFP36 (ZFP36 zinc finger CCCH-type)

Decreased expression (54):
MYCBP2, FASTKD5, NRIP1, CRYBG1, ANXA5, LGALS1, DBI, ARL6IP5, ARL6IP1, FLNA, KDM5D, SCD, SUCLG2, SHCBP1, EIF1AY, TIAM1, SPDEF, CDC25B, CPVL, SORD, MOAP1, THYN1, HOXC6, TFPT, NCAPD3,
MPHOSPH9, FHL1, ADIRF, DDX3Y, FADS1, GTSE1, BEX1, MSMO1, AKAP1, TRIM68, AQP3, DDB2, CD9, FOLH1, FPGS, NFIB, GHR, DCK, IDI1, RRM1, HOXA10, PCYOX1L, INSIG1, PLPBP, ATP6V0E2,
MZT2A, HMGCS1, TSPAN8, C1orf115

Gene list: BRD-A15079084_phorbol-12-myristate-13-acetate (PMA)_VCAP_6.0_h_10.0_um
